# AMFR

Organism: Homo sapiens
Source: Harmonizome dataset CM4AI KOLF21J CRISPRi Gene Perturbation Atlas
Set type: gene perturbation
Association: gene-gene perturbation associations by differential expression of gene A following perturbation of gene B
Measurement: gene expression by RNA-seq

autocrine motility factor receptor, E3 ubiquitin protein ligase. This locus encodes a glycosylated transmembrane receptor. Its ligand, autocrine motility factor, is a tumor motility-stimulating protein secreted by tumor cells. The encoded receptor is also a member of the E3 ubiquitin ligase family of proteins. It catalyzes ubiquitination and endoplasmic reticulum-associated degradation of specific proteins. [provided by RefSeq, Feb 2012] (NCBI Entrez Gene Database, 267)

Increased expression (275):
PCDHGB3, SOHLH1, GIMAP8, TNIP3, LYNX1, NRROS, GCKR, NCKAP1L, C3orf22, CACNG1, OR1L8, NUGGC, GYPB, TAS2R1, SIRPB1, DRICH1, TKTL1, MYH1, SLC15A5, ARHGAP30, HSD3B2, FAM156B, ASB12, SCNN1G, TMEM217,
RGPD4, CX3CR1, STYXL2, SPAG8, ANGPTL8, FGF6, SOST, GRM2, NPR3, ABRA, ASCL5, MYOCOS, PRR22, TNFSF9, OIT3, ADAT3, YIPF7, GNRH1, HBM, ATOH1, BMP3, VCX, ETV2, ACY3, SPACA4,
PLAAT4, WNT16, LDHAL6B, ANXA13, PSAPL1, FCGR2B, OLAH, C3orf80, CD48, MAGEB3, LOC124906892, PCDHB11, C10orf67, APOBEC3G, TLR7, REP15, LRRC73, BLNK, RGS21, S100P, LSP1, OR2L2, ZNF257, ZAN, PDE1B,
PTPRH, PTPRC, MTNR1B, CTRL, HPCAL4, SLC46A2, CELF3, RSPH6A, TSGA13, FMO2, PCDHB1, MGAT4D, PKP3, GLS2, PDE6C, AGTR1, CCIN, IZUMO4, SLC1A2, KLF14, SLC22A16, P2RY6, SRL, HMGCLL1, FOLR1,
CD274, PGBDF, PADI1, SPACDR, CXCR6, MAJIN, MKRN3, ERICH6B, MDFIC2, WFDC6, ADAM7, DMRT1, NIPAL4, RETNLB, RSPH10B2, UBQLNL, TMEM31, DNAJB13, BRDT, NIM1K, DNAAF6, NR5A1, RGS11, LCT, SIGLEC14,
SLC11A1, FAM209A, GDPD3, EGR2, ITGA10, ZFP92, C20orf144, CFAP44, SIRPG, PABPN1L, OR56B2, SVOP, SPEF2, P2RX6, TF, PROCR, NUPR1, SHISA8, CIMIP3, SEC14L3, CYP26B1, NT5DC4, CER1, TPPP2, RPS21-DT,
SDSL, ANKRD1, TUBAL3, MLC1, POTEF, CARNS1, EPX, SPMIP10, MAEL, WNT10B, OR9H1, ANKRD2, CYP3A43, BCL2A1, TMPRSS12, NNMT, ATP6V0D2, LRRC38, CFAP157, SYTL4, BIN2, SUN3, C9orf57, ORM2, OR3A2,
AKR7A3, CPO, ERMN, ZP2, MBOAT4, DAW1, PCDHGB4, PCDHGB5, EBF2, C1orf105, CA5A, SCGB1A1, CASQ1, PLA2G2C, TYR, TBC1D26, HEMGN, PRSS57, SLN, CEBPZOS, GCDH, KLHL24, CENPS, ZEB2, ZNF740,
C14orf119, ALOX15B, FBXO31, KPNA1, TAS2R31, NPIPA6, FRA10AC1, LENG9, MLIP, MBD1, ATP1A3, SLC25A38, ZNF611, SFT2D1, PAFAH1B2, PPP2R1A, ZNF491, CEP170B, NWD2, COL20A1, SMIM41, PET100, TPD52L2, CATSPERB, H6PD,
PIBF1, TPRG1L, CCNL2, B3GNT3, LGALS2, CHRNB3, TOB1, TRIM37, CRIPTO, TUBGCP3, GPANK1, C1orf50, UTF1, ART3, LRRIQ1, MCOLN3, VPS29, ANGPTL1, ACYP1, FAM162A, DYNC1LI2, COG1, MYCBP2, HERC4, SPART,
CPNE3, PNN, LSM7, ITM2C, POLR3F, SLC25A10, SYMPK, ABCA3, RALYL, LAG3, LRRC37A, NOL6, NCBP2AS2, SPDYA, ZNF260, MAVS, NECTIN3, ZIC3, TEC, PTER, TSPEAR, MACIR, SIDT2, ALDH9A1, ZDHHC23

Decreased expression (122):
- GGTA1 (glycoprotein alpha-galactosyltransferase 1 (inactive))
- NME8 (NME/NM23 family member 8)
- LCN10 (lipocalin 10)
- ITGB1BP2 (integrin subunit beta 1 binding protein 2)
- TP53INP2 (tumor protein p53 inducible nuclear protein 2)
- CAMK1G (calcium/calmodulin dependent protein kinase IG)
- FXYD2 (FXYD domain containing ion transport regulator 2)
- IRX1 (iroquois homeobox 1)
- C2CD2L (C2CD2 like)
- TMEM45B (transmembrane protein 45B)
- TRPM2 (transient receptor potential cation channel subfamily M member 2)
- IER5L (immediate early response 5 like)
- ZMYND12 (zinc finger MYND-type containing 12)
- SERPINE3 (serpin family E member 3)
- SLC5A9 (solute carrier family 5 member 9)
- ZNF726 (zinc finger protein 726)
- RAG1 (recombination activating 1)
- CXCL13 (C-X-C motif chemokine ligand 13)
- APOBEC3H (apolipoprotein B mRNA editing enzyme catalytic subunit 3H)
- BST1 (bone marrow stromal cell antigen 1)
- CSF1 (colony stimulating factor 1)
- RUNX3 (RUNX family transcription factor 3)
- SLC25A18 (solute carrier family 25 member 18)
- INSYN2B (inhibitory synaptic factor family member 2B)
- WEE2 (WEE2 oocyte meiosis inhibiting kinase)
- HLF (HLF transcription factor, PAR bZIP family member)
- LURAP1L (leucine rich adaptor protein 1 like)
- DUSP26 (dual specificity phosphatase 26)
- KRTAP5-11 (keratin associated protein 5-11)
- ADRA2A (adrenoceptor alpha 2A)
- MORN5 (MORN repeat containing 5)
- C22orf42 (chromosome 22 open reading frame 42)
- PFN4 (profilin family member 4)
- NAT1 (N-acetyltransferase 1)
- CRYBB3 (crystallin beta B3)
- TCERG1 (transcription elongation regulator 1)
- CISH (cytokine inducible SH2 containing protein)
- FLRT3 (fibronectin leucine rich transmembrane protein 3)
- SCUBE3 (signal peptide, CUB domain and EGF like domain containing 3)
- DNAH10 (dynein axonemal heavy chain 10)
- AMIGO1 (adhesion molecule with Ig like domain 1)
- RAD9B (RAD9 checkpoint clamp component B)
- KMT2A (lysine methyltransferase 2A)
- CDH18 (cadherin 18)
- KLHL15 (kelch like family member 15)
- S100PBP (S100P binding protein)
- EFR3B (EFR3 homolog B)
- SHROOM1 (shroom family member 1)
- BRF2 (BRF2 general transcription factor IIIB subunit)
- IGSF21 (immunoglobin superfamily member 21)
- ACRV1 (acrosomal vesicle protein 1)
- NDRG2 (NDRG family member 2)
- PRLR (prolactin receptor)
- JPH4 (junctophilin 4)
- INTS14 (integrator complex subunit 14)
- SUN2 (Sad1 and UNC84 domain containing 2)
- MRPL24 (mitochondrial ribosomal protein L24)
- SLC35F4 (solute carrier family 35 member F4)
- WDR31 (WD repeat domain 31)
- LCMT2 (leucine carboxyl methyltransferase 2)
- GLP1R (glucagon like peptide 1 receptor)
- SMIM10L1 (small integral membrane protein 10 like 1)
- MBNL2 (muscleblind like splicing regulator 2)
- CCNJL (cyclin J like)
- CMIP (c-Maf inducing protein)
- OGFOD2 (2-oxoglutarate and iron dependent oxygenase domain containing 2)
- KLHL4 (kelch like family member 4)
- SLCO5A1 (solute carrier organic anion transporter family member 5A1)
- TSPAN2 (tetraspanin 2)
- DYNC1I1 (dynein cytoplasmic 1 intermediate chain 1)
- ADAMTS20 (ADAM metallopeptidase with thrombospondin type 1 motif 20)
- JAM2 (junctional adhesion molecule 2)
- ZIC1 (Zic family zinc finger 1)
- SPTB (spectrin beta, erythrocytic)
- COL6A3 (collagen type VI alpha 3 chain)
- PIK3C3 (phosphatidylinositol 3-kinase catalytic subunit type 3)
- ACHE (acetylcholinesterase (Yt blood group))
- FKBP11 (FKBP prolyl isomerase 11)
- COG8 (component of oligomeric golgi complex 8)
- YBEY (ybeY metalloendoribonuclease)
- ZNF565 (zinc finger protein 565)
- TMSB10 (thymosin beta 10)
- FAT4 (FAT atypical cadherin 4)
- JUN (Jun proto-oncogene, AP-1 transcription factor subunit)
- SRC (SRC proto-oncogene, non-receptor tyrosine kinase)
- CHD8 (chromodomain helicase DNA binding protein 8)
- STOX2 (storkhead box 2)
- STX6 (syntaxin 6)
- KTI12 (KTI12 chromatin associated homolog)
- IGSF22 (immunoglobulin superfamily member 22)
- DNAJA3 (DnaJ heat shock protein family (Hsp40) member A3)
- ATP11A (ATPase phospholipid transporting 11A)
- CDC27 (cell division cycle 27)
- PDCD6IP (programmed cell death 6 interacting protein)
- PLAG1 (PLAG1 zinc finger)
- TSPAN10 (tetraspanin 10)
- CACNG4 (calcium voltage-gated channel auxiliary subunit gamma 4)
- GPHA2 (glycoprotein hormone subunit alpha 2)
- PPP2R2A (protein phosphatase 2 regulatory subunit Balpha)
- LUC7L (LUC7 like)
- MARS2 (methionyl-tRNA synthetase 2, mitochondrial)
- SERTAD3 (SERTA domain containing 3)
- CKAP5 (cytoskeleton associated protein 5)
- PPIG (peptidylprolyl isomerase G)
- FAS (Fas cell surface death receptor)
- NEK3 (NIMA related kinase 3)
- SSBP3 (single stranded DNA binding protein 3)
- ANKRD18A (ankyrin repeat domain 18A)
- TFRC (transferrin receptor)
- LTBP4 (latent transforming growth factor beta binding protein 4)
- CPOX (coproporphyrinogen oxidase)
- CSPP1 (centrosome and spindle pole associated protein 1)
- AK8 (adenylate kinase 8)
- SLC5A5 (solute carrier family 5 member 5)
- TRAPPC9 (trafficking protein particle complex subunit 9)
- FOXL2 (forkhead box L2)
- ANKHD1 (ankyrin repeat and KH domain containing 1)
- GPHRA (golgi pH regulator A)
- PAF1 (PAF1 component of Paf1/RNA polymerase II complex)
- CEP120 (centrosomal protein 120)
- CLPSL2 (colipase like 2)
- ZNF236 (zinc finger protein 236)
